Organism: Homo sapiens
Source: BioGRID ORCS
Library: CRISPRn (Martin, 2017) (CRISPRn, knockout, Cas9)
Format: Pool, negative selection
Genes scored: 18158
Analysis: EdgeR
Hit criterion: Score.1 (Log2) < -2.0 AND Score.2 (q-Value) < 0.05
Study: Martin TD (2017), PMID 28700943

Hits (177):
- RNGTT (RNA guanylyltransferase and 5'-phosphatase): Log2 -4.61
- RPL23 (ribosomal protein L23): Log2 -4.27
- TXNL4A: Log2 -3.87
- RRM1: Log2 -3.86
- TRMT112: Log2 -3.81
- RPL23A: Log2 -3.74
- KPNB1: Log2 -3.68
- NAA10: Log2 -3.57
- RPL11: Log2 -3.55
- PCNA: Log2 -3.51
- DDX23: Log2 -3.43
- ATP2A2: Log2 -3.4
- PLK1: Log2 -3.27
- CDC16: Log2 -3.27
- RPL37: Log2 -3.27
- YARS1: Log2 -3.27
- DDX49: Log2 -3.23
- TUBB: Log2 -3.2
- RPL10: Log2 -3.2
- EIF1AX: Log2 -3.17
- PSMB7: Log2 -3.16
- SMC2: Log2 -3.12
- RUVBL2: Log2 -3.07
- SARS1: Log2 -3.07
- ALDOA: Log2 -3.04
- ESPL1: Log2 -3.03
- TBCC: Log2 -3.01
- CCT3: Log2 -2.99
- CLNS1A: Log2 -2.93
- POLR2J: Log2 -2.92
- PRMT5: Log2 -2.92
- RPL13A: Log2 -2.91
- TFRC: Log2 -2.86
- RPL32: Log2 -2.85
- PPP1CB: Log2 -2.85
- RFC5: Log2 -2.85
- UBR4: Log2 -2.84
- GMPPB: Log2 -2.82
- RFC3: Log2 -2.82
- NOP58: Log2 -2.81
- RPL15 (ribosomal protein L15): Log2 -2.81
- LRR1: Log2 -2.8
- VARS1: Log2 -2.8
- DNM2: Log2 -2.8
- FARSA: Log2 -2.78
- PSMG3: Log2 -2.76
- CDIPT: Log2 -2.76
- PHF5A: Log2 -2.76
- CDK7: Log2 -2.76
- ALG2: Log2 -2.74
- DPAGT1: Log2 -2.71
- ELP3: Log2 -2.71
- POLR2H: Log2 -2.69
- DOLK: Log2 -2.68
- EIF3J: Log2 -2.68
- EEF1A1: Log2 -2.68
- ATP6V0C: Log2 -2.67
- ISG20L2: Log2 -2.66
- EIF3G: Log2 -2.66
- SEC13: Log2 -2.66
- DDX46 (DEAD-box helicase 46): Log2 -2.65
- POLR1B: Log2 -2.65
- XPO1: Log2 -2.65
- HUS1: Log2 -2.63
- SENP6: Log2 -2.63
- RPL8 (ribosomal protein L8): Log2 -2.63
- SACM1L: Log2 -2.62
- PSMA1: Log2 -2.62
- BUD23: Log2 -2.59
- POLR2B: Log2 -2.59
- DHFR (dihydrofolate reductase): Log2 -2.59
- DDX1: Log2 -2.58
- CCT2: Log2 -2.57
- VPS28: Log2 -2.57
- ACO2: Log2 -2.56
- NAPG: Log2 -2.56
- DBR1: Log2 -2.55
- RPL6: Log2 -2.55
- ABCB7: Log2 -2.55
- CDC45 (cell division cycle 45): Log2 -2.55
- MARS1 (methionyl-tRNA synthetase 1): Log2 -2.55
- DHDDS: Log2 -2.54
- PRPF6: Log2 -2.53
- PPP2CA: Log2 -2.53
- CTPS1: Log2 -2.52
- RPS27A: Log2 -2.52
- FEN1: Log2 -2.52
- DDX56: Log2 -2.51
- PISD: Log2 -2.49
- INCENP: Log2 -2.49
- POLR3H: Log2 -2.49
- RCL1: Log2 -2.48
- EXOC1: Log2 -2.48
- EEF2: Log2 -2.48
- TARS2: Log2 -2.48
- HSPE1: Log2 -2.47
- PSMA7 (proteasome 20S subunit alpha 7): Log2 -2.46
- POLE2: Log2 -2.46
- ANAPC4 (anaphase promoting complex subunit 4): Log2 -2.45
- MASTL: Log2 -2.45
- GINS2: Log2 -2.45
- CSNK2B: Log2 -2.43
- DLD: Log2 -2.43
- RAD51: Log2 -2.43
- USP5: Log2 -2.41
- RPS19: Log2 -2.41
- RPL5: Log2 -2.41
- DIS3: Log2 -2.41
- PRPF19: Log2 -2.4
- TUBG1 (tubulin gamma 1): Log2 -2.36
- SUPT5H: Log2 -2.36
- RPS3A: Log2 -2.36
- SMC1A (structural maintenance of chromosomes 1A): Log2 -2.36
- ANAPC5: Log2 -2.36
- ABCF1: Log2 -2.36
- CSE1L: Log2 -2.36
- DDOST: Log2 -2.36
- DDX21: Log2 -2.35
- RPS11 (ribosomal protein S11): Log2 -2.35
- ACTL6A: Log2 -2.35
- DDX54: Log2 -2.32
- ENO1: Log2 -2.32
- RCC1: Log2 -2.31
- HARS1: Log2 -2.31
- EIF3C: Log2 -2.31
- RPL36 (ribosomal protein L36): Log2 -2.31
- IARS1: Log2 -2.3
- IPO9: Log2 -2.3
- XRCC6: Log2 -2.3
- SUPV3L1: Log2 -2.29
- PPP4C: Log2 -2.29
- CYC1 (cytochrome c1): Log2 -2.29
- EIF6: Log2 -2.29
- KARS1: Log2 -2.29
- EXOC4: Log2 -2.28
- TYMS: Log2 -2.26
- POLA1: Log2 -2.26
- ZBTB11: Log2 -2.26
- WDR46: Log2 -2.26
- HSPA5: Log2 -2.24
- ERCC3 (ERCC excision repair 3, TFIIH core complex helicase subunit): Log2 -2.23
- COPS3 (COP9 signalosome subunit 3): Log2 -2.22
- SLC7A1: Log2 -2.22
- ANAPC2: Log2 -2.22
- RPL18 (ribosomal protein L18): Log2 -2.22
- MVK: Log2 -2.2
- TEX10: Log2 -2.2
- HDAC3: Log2 -2.19
- RPS8 (ribosomal protein S8): Log2 -2.19
- EXOSC1: Log2 -2.18
- COPS5: Log2 -2.17
- YARS2: Log2 -2.16
- RABGGTB: Log2 -2.16
- TUT1: Log2 -2.15
- EIF3D (eukaryotic translation initiation factor 3 subunit D): Log2 -2.15
- CAD: Log2 -2.14
- DHX38: Log2 -2.14
- RPS4X: Log2 -2.14
- WRN: Log2 -2.14
- EXOSC2: Log2 -2.13
- RPL9: Log2 -2.13
- PPIL2: Log2 -2.13
- RAN: Log2 -2.13
- SBNO1: Log2 -2.12
- IPO7: Log2 -2.1
- SEH1L: Log2 -2.09
- ATP6AP1 (ATPase H+ transporting accessory protein 1): Log2 -2.08
- DHX9: Log2 -2.07
- METAP2: Log2 -2.06
- MARS2: Log2 -2.06
- TRAPPC5: Log2 -2.05
- IDH3A: Log2 -2.05
- UBA52: Log2 -2.05
- DDX39B: Log2 -2.04
- WDR5 (WD repeat domain 5): Log2 -2.03
- RACGAP1: Log2 -2.02
- DDX27 (DEAD-box helicase 27): Log2 -2.02

Screen: Cell-essential genes in HCT 116
Cells: HCT 116 (Colorectal Cancer Cell Line)
Setup: Timecourse, 10 Doublings
Phenotype: cell proliferation
